Gene list: BRD-K59369769_tozasertib_A549_24_h_1.11_um
Species: Homo sapiens
Database: Harmonizome dataset LINCS L1000 CMAP Signatures of Differentially Expressed Genes for Small Molecules
Set type: small molecule perturbation
Association: gene-small molecule associations by differential expression of gene following small molecule perturbation
Measurement: gene expression by L1000 assay

Increased expression (42):
- SLIT2 (slit guidance ligand 2)
- GATA3 (GATA binding protein 3)
- BAX (BCL2 associated X, apoptosis regulator)
- NEBL (nebulette)
- IGLV3-19 (immunoglobulin lambda variable 3-19)
- FDXR (ferredoxin reductase)
- EBI3 (Epstein-Barr virus induced 3)
- STOM (stomatin)
- GULP1 (GULP PTB domain containing engulfment adaptor 1)
- WDR7 (WD repeat domain 7)
- FAS (Fas cell surface death receptor)
- CAV2 (caveolin 2)
- PBX3 (PBX homeobox 3)
- IGKV4-1 (immunoglobulin kappa variable 4-1)
- ROBO1 (roundabout guidance receptor 1)
- GADD45A (growth arrest and DNA damage inducible alpha)
- 1060P11.3
- PDE4D (phosphodiesterase 4D)
- ZMAT3 (zinc finger matrin-type 3)
- CXCL9 (C-X-C motif chemokine ligand 9)
- TFPI (tissue factor pathway inhibitor)
- EMP3 (epithelial membrane protein 3 (MAM blood group))
- TNFRSF10B (TNF receptor superfamily member 10b)
- TMT1A (thiol methyltransferase 1A)
- TRIM22 (tripartite motif containing 22)
- RND3 (Rho family GTPase 3)
- TNFSF4 (TNF superfamily member 4)
- PDGFD (platelet derived growth factor D)
- IGKC (immunoglobulin kappa constant)
- SESN1 (sestrin 1)
- SCGB2A2 (secretoglobin family 2A member 2)
- S100A14 (S100 calcium binding protein A14)
- HLA-DRA (major histocompatibility complex, class II, DR alpha)
- IGHM (immunoglobulin heavy constant mu)
- PALLD (palladin, cytoskeletal associated protein)
- IGL (immunoglobulin lambda locus)
- IGKV1-5 (immunoglobulin kappa variable 1-5)
- VAT1 (vesicle amine transport 1)
- CCL5 (C-C motif chemokine ligand 5)
- CDKN1A (cyclin dependent kinase inhibitor 1A)
- CD40 (CD40 molecule)
- ATP1B1 (ATPase Na+/K+ transporting subunit beta 1)

Decreased expression (31):
- RFC5 (replication factor C subunit 5)
- MAD2L1 (mitotic arrest deficient 2 like 1)
- HSP90AA1 (heat shock protein 90 alpha family class A member 1)
- LTF (lactotransferrin)
- PRSS2 (serine protease 2)
- RRM2 (ribonucleotide reductase regulatory subunit M2)
- TRIB2 (tribbles pseudokinase 2)
- NUSAP1 (nucleolar and spindle associated protein 1)
- KDM5D (lysine demethylase 5D)
- KLK11 (kallikrein related peptidase 11)
- CDC45 (cell division cycle 45)
- HNRNPH1 (heterogeneous nuclear ribonucleoprotein H1)
- HP (haptoglobin)
- ENC1 (ectodermal-neural cortex 1)
- DDX3Y (DEAD-box helicase 3 Y-linked)
- RAD51AP1 (RAD51 associated protein 1)
- CDH3 (cadherin 3)
- DTL (denticleless E3 ubiquitin protein ligase adapter)
- LCN2 (lipocalin 2)
- IFI6 (interferon alpha inducible protein 6)
- CDC6 (cell division cycle 6)
- CD55 (CD55 molecule (Cromer blood group))
- CACYBP (calcyclin binding protein)
- NPY (neuropeptide Y)
- BCAT1 (branched chain amino acid transaminase 1)
- F3 (coagulation factor III, tissue factor)
- CDC25A (cell division cycle 25A)
- SST (somatostatin)
- IFI16 (interferon gamma inducible protein 16)
- IGFBP5 (insulin like growth factor binding protein 5)
- POLE2 (DNA polymerase epsilon 2, accessory subunit)
